Gene list: LJP006 A549 24H-HG-6-64-01-3.33
Species: Homo sapiens
Database: Enrichr library LINCS L1000 Chem Pert
Set type: genes differentially expressed after treatment with a drug or compound
Resource: https://clue.io/

Up-regulated or higher (94):
- ABLIM1 (actin binding LIM protein 1)
- ADAMTS1 (ADAM metallopeptidase with thrombospondin type 1 motif 1)
- AGTR1 (angiotensin II receptor type 1)
- ALDOC (aldolase, fructose-bisphosphate C)
- ANXA4 (annexin A4)
- ARHGEF2 (Rho/Rac guanine nucleotide exchange factor 2)
- ASAH1 (N-acylsphingosine amidohydrolase 1)
- ASNS (asparagine synthetase (glutamine-hydrolyzing))
- ASS1 (argininosuccinate synthase 1)
- ATF4 (activating transcription factor 4)
- ATP9A (ATPase phospholipid transporting 9A)
- BCL6 (BCL6 transcription repressor)
- BNIP3L (BCL2 interacting protein 3 like)
- C1RL (complement C1r subcomponent like)
- C5 (complement C5)
- CCNG2 (cyclin G2)
- CCPG1 (cell cycle progression 1)
- CDK19 (cyclin dependent kinase 19)
- CDKN1C (cyclin dependent kinase inhibitor 1C)
- CHN2 (chimerin 2)
- CPS1 (carbamoyl-phosphate synthase 1)
- CSGALNACT1 (chondroitin sulfate N-acetylgalactosaminyltransferase 1)
- CTSD (cathepsin D)
- CYFIP2 (cytoplasmic FMR1 interacting protein 2)
- DAPK1 (death associated protein kinase 1)
- DDIT3 (DNA damage inducible transcript 3)
- DDX17 (DEAD-box helicase 17)
- DDX3Y (DEAD-box helicase 3 Y-linked)
- DNAJC6 (DnaJ heat shock protein family (Hsp40) member C6)
- DSP (desmoplakin)
- DUSP4 (dual specificity phosphatase 4)
- EIF1AY (eukaryotic translation initiation factor 1A Y-linked)
- EPAS1 (endothelial PAS domain protein 1)
- FDFT1 (farnesyl-diphosphate farnesyltransferase 1)
- GFOD1 (Gfo/Idh/MocA-like oxidoreductase domain containing 1)
- GRN (granulin precursor)
- GSDME (gasdermin E)
- HERC6 (HECT and RLD domain containing E3 ubiquitin protein ligase family member 6)
- HLA-DQA1 (major histocompatibility complex, class II, DQ alpha 1)
- IFI44L (interferon induced protein 44 like)
- IFIT3 (interferon induced protein with tetratricopeptide repeats 3)
- IFITM1 (interferon induced transmembrane protein 1)
- IGHD (immunoglobulin heavy constant delta)
- IGHM (immunoglobulin heavy constant mu)
- IGKV4-1 (immunoglobulin kappa variable 4-1)
- IGLJ3 (immunoglobulin lambda joining 3)
- IRS2 (insulin receptor substrate 2)
- JCHAIN (joining chain of multimeric IgA and IgM)
- LDOC1 (LDOC1 regulator of NFKB signaling)
- LGALS8 (galectin 8)
- LIMCH1 (LIM and calponin homology domains 1)
- LXN (latexin)
- MZB1 (marginal zone B and B1 cell specific protein)
- N4BP2L1 (NEDD4 binding protein 2 like 1)
- NEAT1 (nuclear paraspeckle assembly transcript 1)
- NEBL (nebulette)
- NUPR1 (nuclear protein 1, transcriptional regulator)
- OLFM4 (olfactomedin 4)
- ORAI3 (ORAI calcium release-activated calcium modulator 3)
- PAK1 (p21 (RAC1) activated kinase 1)
- PAWR (pro-apoptotic WT1 regulator)
- PCK2 (phosphoenolpyruvate carboxykinase 2, mitochondrial)
- PDLIM5 (PDZ and LIM domain 5)
- PHGDH (phosphoglycerate dehydrogenase)
- PIEZO2 (piezo type mechanosensitive ion channel component 2)
- PLAAT3 (phospholipase A and acyltransferase 3)
- PLD3 (phospholipase D family member 3)
- POU2AF1 (POU class 2 homeobox associating factor 1)
- PRKAG2 (protein kinase AMP-activated non-catalytic subunit gamma 2)
- PSAP (prosaposin)
- PSAT1 (phosphoserine aminotransferase 1)
- RAP1GAP (RAP1 GTPase activating protein)
- RARRES1 (retinoic acid receptor responder 1)
- RBKS (ribokinase)
- RIMS3 (regulating synaptic membrane exocytosis 3)
- RNASE1 (ribonuclease A family member 1, pancreatic)
- RPS11 (ribosomal protein S11)
- RSRP1 (arginine and serine rich protein 1)
- SARS1 (seryl-tRNA synthetase 1)
- SCAMP1 (secretory carrier membrane protein 1)
- SCD (stearoyl-CoA desaturase)
- SERPINB9 (serpin family B member 9)
- SLC4A4 (solute carrier family 4 member 4)
- SLC7A11 (solute carrier family 7 member 11)
- SST (somatostatin)
- SYT1 (synaptotagmin 1)
- TM4SF4 (transmembrane 4 L six family member 4)
- TNFSF10 (TNF superfamily member 10)
- TPP1 (tripeptidyl peptidase 1)
- TRAPPC6A (trafficking protein particle complex subunit 6A)
- TSC22D3 (TSC22 domain family member 3)
- TXNIP (thioredoxin interacting protein)
- VAT1 (vesicle amine transport 1)
- VDAC1 (voltage dependent anion channel 1)

Down-regulated or lower (50):
- GRWD1 (glutamate rich WD repeat containing 1)
- CXCL12 (C-X-C motif chemokine ligand 12)
- RRM2 (ribonucleotide reductase regulatory subunit M2)
- CDC25A (cell division cycle 25A)
- FOSL1 (FOS like 1, AP-1 transcription factor subunit)
- PRAME (PRAME nuclear receptor transcriptional regulator)
- BTG3 (BTG anti-proliferation factor 3)
- IL32 (interleukin 32)
- CCNA2 (cyclin A2)
- SPARCL1 (SPARC like 1)
- CXCL8 (C-X-C motif chemokine ligand 8)
- SDC2 (syndecan 2)
- HILPDA (hypoxia inducible lipid droplet associated)
- DLGAP5 (DLG associated protein 5)
- LOXL1 (lysyl oxidase like 1)
- TNFAIP3 (TNF alpha induced protein 3)
- CDC20 (cell division cycle 20)
- CCL20 (C-C motif chemokine ligand 20)
- G0S2 (G0/G1 switch 2)
- SHCBP1 (SHC binding and spindle associated 1)
- FABP7 (fatty acid binding protein 7)
- EXOSC4 (exosome component 4)
- CCL2 (C-C motif chemokine ligand 2)
- COL6A1 (collagen type VI alpha 1 chain)
- ODC1 (ornithine decarboxylase 1)
- BIRC5 (baculoviral IAP repeat containing 5)
- MCM10 (minichromosome maintenance 10 replication initiation factor)
- CDC6 (cell division cycle 6)
- KIF20A (kinesin family member 20A)
- PBK (PDZ binding kinase)
- CXCL1 (C-X-C motif chemokine ligand 1)
- TMEM158 (transmembrane protein 158)
- COL6A2 (collagen type VI alpha 2 chain)
- PPP2R3C (protein phosphatase 2 regulatory subunit B''gamma)
- CEP15 (centrosomal protein 15)
- TUBB6 (tubulin beta 6 class V)
- XIST (X inactive specific transcript)
- SPARC (secreted protein acidic and cysteine rich)
- PHLDA1 (pleckstrin homology like domain family A member 1)
- AURKA (aurora kinase A)
- DHRS2 (dehydrogenase/reductase 2)
- LOC100505650
- PLOD2 (procollagen-lysine,2-oxoglutarate 5-dioxygenase 2)
- SLC5A6 (solute carrier family 5 member 6)
- CADM1 (cell adhesion molecule 1)
- UBE2C (ubiquitin conjugating enzyme E2 C)
- RAD54B (RAD54 homolog B)
- TNC (tenascin C)
- GSTM3 (glutathione S-transferase mu 3)
- PRKD3 (protein kinase D3)
